Organism: Homo sapiens
Source: CM4AI KOLF21J CRISPRi Gene Perturbation Atlas, Harmonizome

Up-regulated genes (247):
ACSBG2, ACSM1, ADAM2, AKAP14, AMDHD1, ANGPTL3, AP1S3, APOL6, ARHGAP32, ARL5C, ARL8B, ARMC8, ARMCX4, ART4, ASB9, ASL, ATP2B4, AVL9, AVPR1B, BFSP2, BTC, BUB1, C11orf91, C18orf63, C1QL4,
C20orf202, C6orf58, C9orf152, CAAP1, CAND1, CAPS, CATIP, CATSPERH, CBY2, CCDC197, CCL5, CCN6, CCNI2, CCZ1B, CD274, CD68, CENPS, CEP295NL, CFL2, CHRM1, CIBAR2, CKM, CNOT1, COL19A1, CPHXL2,
CSN1S1, CSRP3, CST1, CTSD, CUL7, CXCL2, CYP2D6, DBX2, DDC, DDX50, DERPC, DIPK2B, DMRT1, DNAAF8, DNAJC7, DRD2, DYNLRB2, ELOVL6, EMX2, ENDOU, EOMES, EPHB3, ERFL, EXTL1, F2,
FAM131C, FCGR3B, FRMD7, FSTL1, GBP2, GCOM1, GNA14, GNG8, GOLGA8K, GPKOW, GPR132, GPR61, GRAP, GREP1, GSC2, GSK3B, GSTT2, GTPBP6, H2BW1, H4C12, H4C14, HAO2, HAS2, HBA2, HBZ,
HHIPL2, HLA-DQA2, HNF1A, HNF1B, HPGD, HRH1, HTR1B, HTR3B, IHO1, IL1RAP, INCENP, INPPL1, IRX1, KASH5, KAZALD1, KCNS2, KCNU1, KLF17, LANCL3, LIPH, LMX1A, LPA, LRP8, LRRC39, LTF,
LY96, MAP3K3, MMP10, MMP12, MMP13, MOGS, MRLN, MYBPC3, NAA15, NANOS3, NBEAL1, NEO1, NEURL3, NFIC, NFILZ, NKX2-3, NKX2-5, NKX6-1, NOD2, NSRP1, NT5DC4, NUDT13, NUP98, NUTM2A, OAS2,
OPN1SW, OR1N2, OR52N1, OR52P1, OR6B1, OR6J1, P2RY2, PDPN, PDZD9, PKDREJ, PLA2G4C, PLD1, PLGLB1, PLGLB2, POGZ, POTEI, PPP2R3A, PREX2, PRH2, PRIM1, PRODH2, PRR22, PRSS33, PSCA, PSRC1,
PTGDR2, PTGER2, PTPRT, RBBP8NL, RBM23, RHAG, RHOB, RNASE6, RNASE9, RNF112, RNF5, ROBO3, RSPH10B, SARM1, SCNN1B, SELP, SEMA3A, SERPINB3, SETSIP, SKIL, SLC16A11, SLC17A6, SLC23A3, SLC26A9, SLC28A2,
SLC7A4, SMIM45, SMUG1, SNAP23, SRGN, SRPK3, STARD6, SYTL4, TAS2R46, TBC1D20, TBC1D32, TBC1D5, TBPL2, TCIM, TFAP2E, THEM5, TLR7, TM4SF1, TMEM132C, TMEM220, TMEM40, TMEM65, TMEM95, TMOD4, TNS4,
TP63, TPTE, TRIM34, TRMT5, TTC24, UCP1, USP17L2, USP48, VSX2, VWA5B2, WFDC6, WNT8B, ZACN, ZAN, ZBTB8A, ZCCHC18, ZCCHC3, ZIC4, ZNF20, ZNF454, ZNF461, ZRANB1

Silenced gene: ERGIC3
